Gene set: AZD1152
Species: Homo sapiens
Database: Enrichr library Proteomics Drug Atlas 2023
Set type: proteins whose abundance changes after treatment with a compound
Resource: https://www.nature.com/articles/s41587-022-01539-0

Up-regulated or higher (145):
CDC42BPG, PTPRE, CCND1, PTBP2, TP53, IKBIP, TYSND1, S100A2, XPC, CD63, PGPEP1, NUCKS1, CLK1, TDG, PKNOX1, POLH, HAS3, ZNF654, FBXO22, MRPL50, SYK, PSIP1, KDM4B, NAB2, EPS8L2,
STARD4, IFITM3, BMP1, NCOA4, PGGHG, RRM2B, JARID2, NMU, KDM5B, ELFN2, MSMO1, DEDD, TM7SF3, ADGRV1, PHLDA3, LTBP3, LAMA3, KMT5B, RINL, TOB1, FAT1, TIGAR, TRIAP1, ALPK1, DEF8,
PLEKHB1, LMF1, TNFRSF10D, MAP2K5, FUCA1, TINAGL1, DDB2, AASDH, TAX1BP1, CHDH, ZNF766, DDIT4, ZCCHC24, CPEB4, GALNT5, ZNF729, PLA2G6, NBR1, COQ10B, HFE, NEU3, GDF15, TP73, TP53I3, ROGDI,
TTYH3, ZFYVE9, DTNA, SPRY4, NQO1, ZNF263, SLC49A4, DNAH6, PRSS8, CDKN1A, TNFRSF10B, SERPINE1, MDM2, IREB2, LMBRD1, KLHL17, ZBTB7B, GEMIN7, FXN, SP140L, AMN1, KIF20A, GRB7, DAB2, BBS4,
KYAT3, FAS, TSPAN6, HSPA4L, PDCD4, RFX7, LZTS1, ADAM19, SELENOT, PANK1, ZNF564, PPM1D, PKD2, FHL2, PRDM4, KIAA1217, SH3BP5, CYBA, AMZ2, SLC9A7, FDXR, SNX16, AEN, TFDP2, TSPAN3,
UBTD1, SLC35B1, TRAF4, TDRKH, SERPINB5, FAM117B, VAMP8, NR4A2, AGRN, SNCA, PCNP, CLDN3, GAS6, DENND2D, NOTCH1, PRRG1, ADGRG1, CMBL, APOBEC3C, NR1D1

Down-regulated or lower (146):
- ABCF1 (ATP binding cassette subfamily F member 1)
- ABHD2 (abhydrolase domain containing 2, acylglycerol lipase)
- ABTB2 (ankyrin repeat and BTB domain containing 2)
- ACD (ACD shelterin complex subunit and telomerase recruitment factor)
- ADAMTS7 (ADAM metallopeptidase with thrombospondin type 1 motif 7)
- ADCY9 (adenylate cyclase 9)
- AGFG2 (ArfGAP with FG repeats 2)
- ALPK3 (alpha kinase 3)
- ANKRD10 (ankyrin repeat domain 10)
- AXIN1 (axin 1)
- BCL2L12 (BCL2 like 12)
- BCL9 (BCL9 transcription coactivator)
- BORCS5 (BLOC-1 related complex subunit 5)
- CALCOCO1 (calcium binding and coiled-coil domain 1)
- CALU (calumenin)
- CASP2 (caspase 2)
- CBARP (CACN subunit beta associated regulatory protein)
- CCDC158 (coiled-coil domain containing 158)
- CCDC91 (coiled-coil domain containing 91)
- CCNE2 (cyclin E2)
- CCNF (cyclin F)
- CD58 (CD58 molecule)
- CDC34 (cell division cycle 34, ubiquitin conjugating enzyme)
- CDC6 (cell division cycle 6)
- CDCA7 (cell division cycle associated 7)
- CDT1 (chromatin licensing and DNA replication factor 1)
- CEP78 (centrosomal protein 78)
- CEP85 (centrosomal protein 85)
- CFAP36 (cilia and flagella associated protein 36)
- CHCHD4 (coiled-coil-helix-coiled-coil-helix domain containing 4)
- CLTA (clathrin light chain A)
- COPS4 (COP9 signalosome subunit 4)
- CPA4 (carboxypeptidase A4)
- CRCP (CGRP receptor component)
- CREBZF (CREB/ATF bZIP transcription factor)
- CREG1 (cellular repressor of E1A stimulated genes 1)
- DDAH2 (DDAH family member 2, ADMA-independent)
- DDX11 (DEAD/H-box helicase 11)
- DENND3 (DENN domain containing 3)
- DMWD (DM1 locus, WD repeat containing)
- DNAJC24 (DnaJ heat shock protein family (Hsp40) member C24)
- DTL (denticleless E3 ubiquitin protein ligase adapter)
- E2F2 (E2F transcription factor 2)
- E2F8 (E2F transcription factor 8)
- EMC10 (ER membrane protein complex subunit 10)
- ENO1 (enolase 1)
- ENTPD7 (ectonucleoside triphosphate diphosphohydrolase 7)
- ENTR1 (endosome associated trafficking regulator 1)
- EPS15 (epidermal growth factor receptor pathway substrate 15)
- EPS15L1 (epidermal growth factor receptor pathway substrate 15 like 1)
- ERVMER34-1 (endogenous retrovirus group MER34 member 1, envelope)
- EVL (Enah/Vasp-like)
- F3 (coagulation factor III, tissue factor)
- FAM107B (family with sequence similarity 107 member B)
- FAM111B (FAM111 trypsin like peptidase B)
- FAM177A1 (family with sequence similarity 177 member A1)
- FBXO5 (F-box protein 5)
- GABPB2 (GA binding protein transcription factor subunit beta 2)
- GINS2 (GINS complex subunit 2)
- GLT8D1 (glycosyltransferase 8 domain containing 1)
- GMNN (geminin DNA replication inhibitor)
- GRK5 (G protein-coupled receptor kinase 5)
- GRPEL1 (GrpE like 1, mitochondrial)
- GSE1 (Gse1 coiled-coil protein)
- HAUS7 (HAUS augmin like complex subunit 7)
- HBA1 (hemoglobin subunit alpha 1)
- HGFAC (HGF activator)
- HGH1 (HGH1 cochaperone)
- IFFO1 (intermediate filament family orphan 1)
- IGFBP2 (insulin like growth factor binding protein 2)
- IMPA2 (inositol monophosphatase 2)
- ING4 (inhibitor of growth family member 4)
- IRX4 (iroquois homeobox 4)
- IVNS1ABP (influenza virus NS1A binding protein)
- JUN (Jun proto-oncogene, AP-1 transcription factor subunit)
- KLHL23 (kelch like family member 23)
- KMT2E (lysine methyltransferase 2E (inactive))
- LCORL (ligand dependent nuclear receptor corepressor like)
- LRP1 (LDL receptor related protein 1)
- LRP11 (LDL receptor related protein 11)
- LRRC45 (leucine rich repeat containing 45)
- MCM10 (minichromosome maintenance 10 replication initiation factor)
- MCOLN2 (mucolipin TRP cation channel 2)
- MGMT (O-6-methylguanine-DNA methyltransferase)
- MROH6 (maestro heat like repeat family member 6)
- MUTYH (mutY DNA glycosylase)
- MVK (mevalonate kinase)
- MYH13 (myosin heavy chain 13)
- MYH3 (myosin heavy chain 3)
- MYL6 (myosin light chain 6)
- NAAA (N-acylethanolamine acid amidase)
- NF1 (neurofibromin 1)
- NLRP1 (NLR family pyrin domain containing 1)
- NME6 (NME/NM23 nucleoside diphosphate kinase 6)
- NPTXR (neuronal pentraxin receptor)
- NTHL1 (nth like DNA glycosylase 1)
- ODC1 (ornithine decarboxylase 1)
- PEX5 (peroxisomal biogenesis factor 5)
- PGRMC1 (progesterone receptor membrane component 1)
- PIP (prolactin induced protein)
- POLD2 (DNA polymerase delta 2, accessory subunit)
- PPT1 (palmitoyl-protein thioesterase 1)
- RAB36 (RAB36, member RAS oncogene family)
- RABEP1 (rabaptin, RAB GTPase binding effector protein 1)
- RABEP2 (rabaptin, RAB GTPase binding effector protein 2)
- RCHY1 (ring finger and CHY zinc finger domain containing 1)
- RELT (RELT TNF receptor)
- RGN (regucalcin)
- RNASEH2C (ribonuclease H2 subunit C)
- RND3 (Rho family GTPase 3)
- RNF115 (ring finger protein 115)
- SERAC1 (serine active site containing 1)
- SEZ6L2 (seizure related 6 homolog like 2)
- SGCE (sarcoglycan epsilon)
- SH2B3 (SH2B adaptor protein 3)
- SIPA1L2 (signal induced proliferation associated 1 like 2)
- SKA3 (spindle and kinetochore associated complex subunit 3)
- SLBP (stem-loop histone mRNA binding protein)
- SLC1A4 (solute carrier family 1 member 4)
- SLC25A28 (solute carrier family 25 member 28)
- SLC29A2 (solute carrier family 29 member 2)
- SMPD1 (sphingomyelin phosphodiesterase 1)
- SPPL2B (signal peptide peptidase like 2B)
- SRSF9 (serine and arginine rich splicing factor 9)
- STARD13 (StAR related lipid transfer domain containing 13)
- STC2 (stanniocalcin 2)
- TACC3 (transforming acidic coiled-coil containing protein 3)
- TFAP4 (transcription factor AP-4)
- TIPIN (TIMELESS interacting protein)
- TMEM67 (transmembrane protein 67)
- TNFAIP1 (TNF alpha induced protein 1)
- TNFSF9 (TNF superfamily member 9)
- TRIP11 (thyroid hormone receptor interactor 11)
- TSC22D4 (TSC22 domain family member 4)
- TSPYL2 (TSPY like 2)
- TYMP (thymidine phosphorylase)
- UBAP1 (ubiquitin associated protein 1)
- UGCG (UDP-glucose ceramide glucosyltransferase)
- VDR (vitamin D receptor)
- WDR62 (WD repeat domain 62)
- WTAP (WT1 associated protein)
- ZKSCAN2 (zinc finger with KRAB and SCAN domains 2)
- ZNF12 (zinc finger protein 12)
- ZNF200 (zinc finger protein 200)
- ZNF503 (zinc finger protein 503)
- ZYX (zyxin)
